Organism: Mus musculus
Source: BioGRID ORCS
Library: mTKO (mouseTKO) (CRISPRn, knockout, Cas9)
Format: Pool, negative selection
Genes scored: 19466
Analysis: BAGEL
Hit criterion: Score.1 (Bayes Factor) > 5.0
Study: Lawson KA (2020), PMID 32968282

Hits (1865):
Tubb5 Nedd8 Qars1 Ppan Dtymk Pafah1b1 Gtpbp4 Rrm1 Bcs1l Rpl10 Dync1h1 Magoh Rack1 Eif3i Isg20l2 Banf1 Sod2 Psma2 Rpl13 Rpl8 Atad3a Supt16 Psmg4 Hars1 Efl1
Tubg1 Chek1 Dhdds Cdk1 Etf1 Exosc5 Rpsa Dbr1 Cse1l Smu1 Pcna Adar Ran Rps14 Uqcr10 Thg1l Polr3h Uba1 Hspa9 Krr1 Mybbp1a Pcid2 Cdc16 Vcp Pfn1
Eif2s3x Dkc1 Wdr73 Rngtt Copa Abce1 Wdr82 Rps16 Ddx10 Chordc1 Gpn1 Top3a Rps3 Utp4 Rad9a Nol9 Pold3 Polr2l Utp23 Lsm7 Naa25 Rpl4 Dctn5 Bub1b Rfc3
Ubl5 Brf1 Ftsj3 U2af1 Aldoa Atp2a2 Mrps24 Cdk7 Copg1 Wdr33 Polr3k Ddx55 Tfb1m Snrpg Lrr1 Psma4 Birc5 Rbx1 Tsr2 Gpn3 Xpo1 Gtf2h2 Atp6v0c Actr10 Yars2
Tk1 Dnajc19 Rps11 Ears2 Rpl10a Pnpt1 Rfc5 Polr1c Polr3c Eif6 Nup160 Mrps11 Eef1a1 Ubtf Nip7 Ncbp1 Rpl23 Aasdhppt Wdr1 Naa20 Rabggtb Sod1 Dhx9 Prelid1 Gins3
Emg1 Exosc7 Snrnp200 Cpsf2 Supv3l1 Pwp2 Eif2s1 Atp6v1e1 Mgat1 Mrps21 Psma6 Rps19 Plk1 Polg2 Wdr5 Hmgcs1 Rpl14 Wdr12 Aurka Eif2b2 Polr2h Mad2l1 Gmppb Uba2 Ruvbl1
Cars2 Spc25 Myh9 Prmt5 Topbp1 Ssu72 Arcn1 Sfi1 Cct7 Eif5 Rps5 Ddx54 Heatr1 Ncbp2 Mtor Zfp407 Ufd1 Polr2c Smc3 Eif2b3 Ddx49 Rcl1 Tomm40 Psma3 Kat8
Mrpl20 Sf3b5 Wdr18 Ddx20 Phb2 Napa Uso1 Mtrex Ciao2b Numa1 Nars2 Mcm6 Exosc2 Psmb1 Timm17a Fbl Mrpl12 Sec61a1 Polr3b Ndor1 Ipo13 Psmb6 Ppp1cb Cox20 Gtf2h3
Tma16 Cnot3 Ptcd3 Letm1 Cdipt Thoc3 Bora Tonsl Ppil4 Fars2 Aars1 Dctn6 Luc7l3 Sacm1l Mfn1 Ruvbl2 Chaf1b Erh Dars2 Ints11 Rock1 Hspa5 Itgav Rpl19 Sf3a3
Pes1 Gtf2a2 Nrf1 Cct3 Dohh Ddx19a Rangap1 Mrpl43 Psmb7 Bud31 Uqcrq Gemin6 Dolk Hinfp Mtpap Prc1 Mrps2 Uqcrc2 Uqcrfs1 Sbds Rpl13a Nudt21 Phb1 Psma7 Rpl11
Nat10 Hcfc1 Iars1 Tsen54 Psmb4 Psmb2 Mre11a Ciao1 Tut1 Nup205 Prpf38b Cmtr1 Ddb1 Atp5f1a Oip5 Rpp38 Exosc4 Pop4 Polr1d Tamm41 Rpl7a Anapc11 Gtf2b Tyms Tbca
Txnl4a Atp6v1b2 Mak16 Bccip Mars2 Tango6 Ccna2 Ggps1 Cinp Dnaaf5 Rpl18a Pyroxd1 Rpa1 Rcc1 Wdr43 Sart3 Srsf1 Nle1 Ndc80 Tti2 Rpn1 Ngdn Dut Atp5f1b Haus1
Nop58 Hspd1 Tsg101 Shq1 Pmpcb Hyou1 Rps13 Thoc2 Mrps30 Isy1 Fcf1 Cdc45 Toe1 Ercc2 Ppp1r8 Eif5a Alg2 Phf5a Utp15 Gfm2 Pgk1 Rfc2 Snapc5 Dhfr Nup43
Dpagt1 Haus5 Prpf8 Timm44 Fbxo5 Dhx33 Lage3 Ncapd2 Cad Micu1 Dhx15 Naa15 Dtl Nup85 Tufm Ctr9 Copb2 Xrn2 Sf3b3 Med11 Bub3 Igbp1 Abt1 Adsl Prelid3b
Eef2 Mrpl4 Las1l Preb Rsl24d1 Cenpn Tsr1 Snrpd1 Ccnb1 Top2a Anapc1 Arpc4 Trmt112 Nol10 Pars2 Gins2 Wars2 Mettl16 Gapdh Dars1 Cct4 Rps20 Exosc8 Nol11 Orc5
Mrps5 Psmc5 Lsm2 Ube2i Rpl28 Anapc4 Gemin4 Prim1 Triap1 Dnlz Rps9 Wdr3 Ybey Imp3 Mrpl35 Iscu Rrm2 Exosc3 Srbd1 Rpp40 Bms1 Wdr75 Kif11 Ints4 Mrps22
Ddx24 Ttk Dimt1 Cct5 Kdsr Psma5 Kif20a Snrpd3 Ebna1bp2 Trappc5 Wdr36 Nuf2 Rpp30 Mms19 Mphosph6 Zcchc7 Sf3a2 Ppp4c Rpp21 U2af2 Prpf38a Bud23 Wdr74 Med14 Yars1
C1d Dcaf13 Lsm10 Nae1 Pola2 Kpnb1 Ak6 Ahctf1 Cdc123 Polr1b Sys1 Cfap298 Cdc26 Wee1 Polr1g Mrpl57 Cox6c Snrpd2 Hnrnpl Cenpm Grpel1 Actr6 Pax8 Strap Mars1
Rnmt Mepce Timm13 Ddx18 Rbbp6 Actr2 Iars2 Pwp1 Sp140l2 Mrpl11 Ss18l2 Snrpe Srrm1 Smc2 Ctdp1 Nup214 Rbbp4 Ect2 Tbl3 Gtf3c5 Tinf2 Umps Timm50 Zbtb8os Polr3a
Kars1 Rac1 Romo1 Hscb Txn1 Mcm5 Dcaf1 Exosc10 Mrps25 Nup93 Polr2g Polr3e Tcp1 Oxsr1 Smc4 Mrpl17 Cdc37 Uxt Hus1 Hnrnpu Dnm1l Cops4 Ube2c Stx5a Sdad1
Dis3 Mrps12 Mcm7 Eif3g Scap Ipo11 Nubp1 Lcmt1 Lonp1 Mtg2 Dnm2 Sec63 Mrps14 Cenpi Gars1 Copz1 Kif18b Lars2 Ddx56 Smc1a Ncapg Cct8 Ddx3x Atp6v1a Zpr1
Rae1 Mrps34 Hnrnpk Rrp36 Taf1c Cpsf6 Rpap2 Atpaf2 Rpl31 Yju2 Ppa1 Ttf1 Nxf1 Yae1d1 Nmd3 Rps2 Haus7 Rpl27a Uqcrb Pole2 Clp1 Ankle2 Orc1 Slc35b1 Utp20
Prmt1 Mrpl55 Csnk2b Ndufab1 Actl6a Dhps Hsd17b10 Hars2 Mrpl18 Xab2 Prkra Eif3m Atp5pb Rpain Kri1 Snrnp70 Polg Cct2 Mrpl38 Mrpl47 Chmp4b Pak1ip1 Ttc1 Spc24 Coa7
Rpl35a Wdr55 Spcs2 Txnl4b Pold2 Pdcd7 Qrsl1 Lars1 Mrto4 Ctcf Mcm2 Cdc73 Fen1 Sae1 Bard1 Ppp1r12a Rtf2 Polr3d Rpia Ripk1 Mrps27 Cdk9 Ccnk Pggt1b Mtrf1l
Sde2 Uba3 Alg1 Arpc2 Mms22l Rad17 Trmt6 Aars2 Arl2 Urod Gnl3 Slc3a2 Utp6 Mrps15 Vmp1 Ndufb11 Gatb Rbm25 Rps21 Cdc27 Atp5f1d Naca Taf13 Arfrp1 Haus6
Mphosph10 Pelp1 Ttc27 Atp6v1g1 Trpm7 Sap30bp Tubgcp4 Pdcd11 Tbcb Prpf6 Ykt6 Dapk3 Cflar Psmc3 Pno1 Trmt61a Lsm5 Taf1a Gmps Sf3a1 Farsa Mastl Tmem258 Pelo Srp9
Gps1 Map3k7 Polr1h Imp4 Gnl3l Rps25 Ube2n Sf1 Pmpca Cltc Cpsf1 Aurkaip1 Ppp2ca Snrnp25 Wdr77 Actr3 Hgs Slc30a9 Rpl23a Ercc3 Bysl Cops5 Ddx47 Tefm Ppp1r10
Sf3b4 Dynlrb1 Thap12 Mvd Uhrf1 Kat5 Cenpe Psmb5 Trappc1 Cdc42 Exoc3 Sec22b Cox6b1 Mcmbp Polr2e Eif1ad Uri1 Rps29 Dr1 Hnf1b Ndufa13 Lin54 Mrpl13 Mrpl23 Cops3
Fau Vps25 Rps7 Trnt1 Nars1 Dnajc2 Slu7 Mrpl44 Rrp12 Spcs3 Ndufb9 Lsm3 Rpl24 Zcchc9 Mrpl41 Vrk1 Smndc1 Polr1a Eral1 Cenatac Taf11 Cars1 Mrps26 Foxm1 Dad1
Psmc1 Osgep Mrpl37 Timeless Nubp2 Gnb1l Urb1 Atp6v0d1 Trappc4 Rpl12 Pnkp Tex10 Eif3b C1qbp Pold1 Incenp Gtf2h1 Nop9 Tsen2 Cpsf3 Farsb Cap1 Eif2b4 Haus2 Cox18
Rad51 Man1a2 Med17 Noc3l Mis18a Trappc8 Psmd11 Psmd7 Mrm2 Mtif2 Get3 Mrpl42 Grwd1 Rpusd4 Polr2f Rcc1l Racgap1 Cenpa Elac2 Cdc6 Nus1 Mrpl46 Psmd6 Hjurp Vhl
Nop2 Mrpl48 Pprc1 Prpf19 Yrdc Snapc3 Eif4a3 Eif4a1 Usp18 Atp5f1c Rrs1 Skic8 Prorp Tent4b Psmb3 Nifk Med22 Rpa3 Ptpa Prim2 Rrn3 Ythdc1 Supt5 Atp6v0b Lsm4
Nfyc Gnl2 Pdss1 Hmmr Cyc1 Ccnf Phax Glrx5 Dctn4 Eif2b1 Pnisr Ndufs2 Opa3 Thap11 Taf5 Rpf2 Tars1 Tfdp1 Coq7 Rnf20 LTO1 Aurkb Zfp207 Snupn Ints1
Tardbp Mrpl52 Rpl27 Npat Vars2 Rnf40 Ppwd1 Cog3 Prpf4 Osbp Gspt1 Rad1 Mrps18a Ndufs8 Myc Orc4 Aamp Pole Ndufs1 Crls1 Anapc5 Rps4x Sympk Rpl17 Nol6
Psmc6 Cenph Xrn1 Dhx37 Rpl7l1 Atp5me Pabpc1 Ppie Impdh2 Rpl30 Nploc4 Drap1 Copb1 Mrps18b Huwe1 Fam50a Ddx51 Top1 Rpl7 Sars1 Mrpl15 Utp11 Scfd1 Rbm19 Med20
Ints9 Nhp2 Cenpw Tiprl Anapc15 Acad9 Rnasek Mrpl45 Brix1 Polrmt Afg2a Rpl22l1 Gpn2 Kif23 Atp5po Dap3 Mrpl33 Mipep Clns1a Utp3 Mdn1 Ecd Ipo7 Mrps35 Snrpa
Ska2 Rft1 Wnk1 Spdl1 Skp1 Eef1g Fignl1 Ndufaf3 Uqcrc1 Rbmx2 Exosc9 Rps28 Arih1 Ska3 Pdss2 Mims1 Mcrs1 Mat2a Yme1l1 Psma1 Nudc Snrpb Ddx21 Supt4a Cebpz
Traip Mrps16 Ciao3 Anapc2 Sbno1 Rrp7a Lsm11 Nsf Gfm1 Pmvk Nudcd3 Mrpl21 Pik3r4 Thoc5 Rsl1d1 Tubgcp2 Rbbp5 Trappc11 Pop7 Ndufa2 Dnaaf10 Rad21 Sfpq Pabpn1 Cox4i1
Sco1 Psmd1 Med21 Fdx2 Srp14 Cenpo Trmt10c Oxsm Ints2 Ddx11 Cox19 Ppil2 Eef1e1 Med6 Atr Tgs1 Med26 Polr2j Ticrr Slc25a26 Snip1 Armc7 Snap23 Tprkb Psmg3
Ska1 Surf6 Trmu Cenpp Rars1 Dmap1 Vac14 Upf2 Rabggta Aqr Gtf2f2 Trmt5 Wbp11 Urb2 Coq4 Isca2 Nom1 Ccdc174 Nop10 Ddx28 Slc35a1 Aifm1 Taf2 Telo2 Cdc23
Ndufs5 Kansl1 Atp5mf Bap1 Smg5 Setd1a Eftud2 Clpp Casp8ap2 Exoc4 Ttc4 Ppa2 Mrpl51 Eif3e Mrps9 Fnta Esco2 Cdc7 Lsm8 Psmd14 H2az1 Mrps6 Tomm22 Ddx1 Cox16
Gins4 Dync1i2 Paf1 Zbtb35 Rpl37a Rbck1 Thoc1 Haus4 Abcb7 Sem1 Nucleolin Rbm39 Guk1 Pdcd6ip Nvl Eif2s2 Rps12 Kin Cox15 Terf2 Polr2i Ddx59 Hdac3 Ccdc59 Upf1
Snrpa1 Psmd13 Psmc2 Hypk Sf3b6 Nedd1 Nup62 Rpf1 Mcm3 Sec13 Nop53 Coasy Brat1 Wdr46 Haus3 Slc39a10 Rheb Ppme1 Rpl38 Ndufv1 Dcp1a Cenpl Fis1 Usp39 Ssbp1
Ndufs3 Nolc1 Rptor Dnajc13 Nrdc Capzb Mrpl53 Vps29 Taf1b Ddx6 Fxn Ptcd1 Cds2 Ndufaf1 Tafazzin Lin9 Spout1 Ell Esf1 Clasp2 Rps15a Psmd4 43715 Ndufaf5 Lsg1
Gtf3c1 Alg14 Rrp1 Mrpl3 Taf10 Sars2 Mettl14 Snapc4 Uba5 Mrpl34 Kif4 Psmd8 Pfdn2 Utp18 Ints8 Fadd Lin52 Ints3 Tmed2 Rnf113a1 Nkap Coa6 Hspa8 Snrnp27 Ndufb8
Znhit6 Rmi1 Ufc1 Nfyb Rplp1 Mad2l2 Cdc20 Ckap5 Wdr25 Ik Exosc1 Mrpl49 Eprs1 Pgam1 Atp5pf Pam16 Nelfb Vps4b Tfam Tbcd Nufip1 Pgs1 Orc6 Ltv1 Pdrg1
Cyfip1 Idi1 Med8 Flii Srp72 Ddx41 Dph6 Rpl36al Ube2m Ice1 Ctnnbl1 Mrpl19 Dhodh Fastkd5 Dnajc17 Coq2 Tubb4b Hemk2 E4f1 Timm29 Adat2 Gpkow Rtcb Riok1 Ndufa1
Rpl35 Larp4 Taf6 Eif3f Rps8 Adat3 Gak Nob1 Strip1 Mrpl24 Rpl6 Ndufb10 Pisd Pfdn6 Rpa2 Metap2 Polr2d Crkl Gins1 Mcm4 Tomm70a Rpl37 Bdp1 Trub2 Med12
Mrpl22 Mrpl32 Tnpo3 Nop14 Cript Rfc4 Trappc3 Vars1 Oxa1l Pomp Tpt1 Prpf31 Srsf10 Idh3a Isca1 Med4 Polr3f Nrbp1 Chchd1 Twnk Cox10 Eapp Vps35 Coq8b Snrnp40
Rbm22 Tln1 Ndufv2 Mrps10 Mrpl50 Tpi1 Ppp1r15b Hmgcr Atp6v1c1 Nup107 Ndufb4 Cul3 Bola3 Mrpl27 Myo9a Cdc5l Pcyt1a Atp5f1e Cstf1 Espl1 Cdca8 Pcf11 Pfdn5 Gtf3c4 Noc4l
Mettl3 Noc2l Dctn2 Zc3h8 Higd2a Ppp1ca Ndufs7 Nup133 Polr1e Foxred1 Rpl18 Ints13 Taf12 Slc25a3 Ncapg2 Naf1 Suds3 Rps26 Ssrp1 Ppp1r11 Tcof1 Wars1 Dbf4 Rad54l2 Med10
Cdk12 Eif4e Nop16 Rad50 Mvk Mecr Snw1 Eif3d Ndufa8 Polr1f Dph5 Nup54 Srp19 Pik3c3 Ndufa6 Srsf7 Rnaseh1 Mrpl36 Ccdc86 Ncapd3 Mrpl39 Unc45a Zmat5 Cmpk1 Nsun4
Crnkl1 Exoc1 Atp1a1 Ccnh Iba57 Snrpf Ddx5 Nup88 Rps17 Mrps33 Knl1 Rnf31 Casp8 Brap Epc2 Hnrnpf Cox5a Cops6 Nfs1 Psmd12 Taf1d Gosr2 Sf3b2 Ncaph2 Polr2b
Zzz3 Dusp12 Mrps18c Virma Ahcy Fntb Mrpl40 Recql4 Eif2b5 Ndufa3 Ncaph Ing3 Ubr5 Tgif1 Slc33a1 Ganab Gfpt1 Brf2 Edc4 Ndufa10 Smarca5 Heatr3 Rtf1 Rbm48 Tial1
Mterf4 Ppp6c Setd2 Tmed10 Samm50 Alg11 Stoml2 Immt Naa50 Gtf3c3 Tsen34 Anapc13 Cops2 Ndufaf6 Gatc Chmp6 Mrpl10 Tbp Rev3l Sprtn Gbf1 Dctn3 Tbc1d10b Mis18bp1 Tars2
Nol12 Atp6v1f Cog1 Snapc1 Zfp622 Nsun5 Dmac1 Psmd3 Rrp15 Ndufc1 Srp68 Ndufaf4 Cactin Ddx52 Tsfm Rbm14 Denr Mrpl16 Tsen15 Sbpl Fsaf1 Htatsf1 Ddost Dna2 Uqcc2
Coq6 Eif5b Hccs Mnat1 Ndufa5 Nampt Ndufb5 Rps15 Dnajc8 Chmp2a Csnk1a1 Pop5 Ints5 Timm22 Npm1 Rint1 Cdk5rap2 Nol7 Ndufa11 Brd8 Ptar1 Pak2 Tmem208 Bub1 Alyref
Ndufaf7 Coq5 Rpl32 Srrt Mtrr Lyrm4 Cand1 Zwint Mtr Rtn4ip1 Btaf1 Ndufc2 Eif3h Rrp9 Smc5 Ep400 Dhx38 Mrps7 Rfc1 Ints7 Sp140 Cwc15 Nckap1 Chd4 Parn
Rpl34 Rars2 Mkrn2 Noa1 Rab6a Anln Gtse1 Fdxr Tbce Mrps17 Cstf3 Snrpc Ecsit Pola1 Fzr1 Zmat2 Mrpl30 Trir Pnn Ewsr1 Spag5 Yeats4 Sytl3 Nsa2 Sdhb
Wdr7 Dcps Elob Eny2 Nutf2 Clasrp Anapc10 Caml Tti1 Duxf3 Rplp0 Fam204a Atp2b1 Taf3 Snf8 Rps19bp1 Ctps1 Crcp Ranbp3 Vma22 Elp1 Srsf3 Atrip Arpc3 Plrg1
Zfp106 Ppp2r1a Uspl1 Serbp1 Cr1l Ufl1 Pet100 Mrps28 Ndufa9 Kif14 Pgd Cpsf4 Tada2a Smg6 Rab7 Snrnp35 Map2k4 Mob4 Sap18 Ep300 Ints14 Eif3c Naa35 Kmt5a Sp110
Naa30 Mtg1 Odr4 Med27 Usp8 Nkapd1 Usp36 Stx18 Bop1 Icmt Trim37 Med18 Get1 Rnf4 Gemin7 Mrpl54 Afg3l2 Sdhd Tipin Ndufb7 Coq3 Hsp90b1 Vbp1 Gtf2f1 Dux
Dph2 Sptlc2 Coa5 Cxxc1 Wac Srcap Ndufb2 Mis12 Srsf2 Fip1l1 Rps27 Smc6 Polr2m Btf3 Gpatch4 Nelfe Zfc3h1 Cdca5 Slc7a6os Snrnp48 Med31 Znhit1 Dhx36 Paics Psmc4
Yy1 Rpl26 Atp6v1h Ube4b BC005624 Sart1 Sec11a Cycs Elp6 Ubxn2a Naa10 Gtf2a1 Dnaja3 Banp Sptlc1 Nsl1 Chchd4 Nubpl Mapk14 Zbtb11 Slc38a2 Lin37 Mcph1 Trib3 Ogt
Glrx3 Dph3 Mrpl58 Mrps31 Gtf2e2 Rnpc3 Timm8a1 Cnot8 Wrap53 Znhit3 Pop1 Supt6 Urm1 Gar1 Cnot1 Gtf3a Ndufb6 Amd1 Cog5 Pmf1 Exoc5 Gclc Egln1 Fig4 Tfip11
Chd8 Slc25a51 Hspa14 Uqcc1 Nelfcd Sugt1 Ddx27 Cog7 Rbm17 Cdc40 Pkm Dnttip2 Rpap1 Tomm7 Cul2 Brpf1 Kcmf1 Clspn Zc3h18 Mbtps1 Haus8 Sp1 Cirsr Rnps1 Fbxo3
Fasn Rpn2 Pdpk1 Yeats2 Mettl17 Commd3 Rpp25l Pgm3 Sbp Ccdc12 Abcf1 Prkrip1 Dhx30 Pinx1 Mib1 Mrrf Ppp1r7 Sub1 Nsmce3 Rps18 Leng1 Tada3 Dcp2 Mterf3 Otud5
Ugt1a1 Smn1 Zfp998 Tas1r1 Mocs3 Rtraf Rbm42 Sf3b1 Srfbp1 Mcat Txn2 Txnrd2 Orc3 Rpl5 Nup155 Cyb5r4 Mrpl28 Rps27a Spcs1 Gemin8 Nop56 Dhx8 Rpl3 Rfk Rbbp8
Mllt3 Ppp6r3 Mesd U2surp Cox11 Cep55 Exoc2 Ndufaf8 Cfap20 Manf Vcpip1 Nono Tecr Gadd45gip1 Stk11 Brd4 Tarbp2 Bnip1 Elp2 Firrm Sfswap Pard6b Sec62 Nup153 Prpf4b
Ssb Sdha Cdk11b Coa3 Arglu1 Cenpu Srpra Elp4 Slc16a1 Atf7ip Pdcl Aen Atp6v1d Kcnk5 Aatf Nfrkb Ccm2 Snapc2 Zbtb7a Mrpl2 Hectd1 Sp140l1 Poldip2 Eri1 Mtbp
Mrpl9 Atp6ap1 Cep85 Atp5mg Ascc2 Seh1l Timmdc1 Mroh2a Med28 Hnrnpc Ggnbp2 Donson Lamtor1 Mrpl14 Cul1 Metap1 Dhx16 Eif1 Rad51d Golt1b Fdx1 Timm23 Brca2 Malsu1 Csk
Knstrn Med16 Fam32a Kifc1 Mtrfr Lemd2 Aspm Sdhc Gemin2 Gtf3c2 Trit1 Rpl29 Tnpo1 Vps72 Nup42 Mmachc Thoc6 Ptpn11 Gtf3c6 Kdelr2 Snu13 Dnajc11 Kif18a Mogs Palb2
Lig3 Prdx1 Mad1l1 Syf2 Zw10 Nbn Rbm28 Ufm1 Mrm3 Cramp1 Dctn1 Echs1 Eif3a Slbp Thoc7 Srpk1 Lrpprc Ipo5 Llph Nsfl1c Nelfa Slc2a1 Dnmt1 Hapstr1 Rps10
Jun Usp5 Ubr4 Sptssa Sepsecs Luzp1 Tfb2m Mmadhc Nol8 Clpx Cox5b Ndufb3 Ppp1r2 Wwtr1 Cfdp1 Ascc3 Gpi1 Rpp14 Fkbp1a Zbtb14 Cuta Micos13 Nsmce4a Wdr83 Kansl3
Rnaseh2c Brca1 Vmn1r19 Dnajc9 Mpdu1 Pa2g4 Cox7b Rif1 Med7 Ppil1 D8Ertd738e Ipo9 Fh1 Dmac2 Larp7

Screen: Cell-essential genes in RenCa
Cells: RenCa (Mouse kidney carcinoma cell)
Setup: Timecourse, 15 Days
Phenotype: cell proliferation
